Organism: Homo sapiens
Source: Enrichr library LINCS L1000 Chem Pert
Set type: genes differentially expressed after treatment with a drug or compound
Resource: https://clue.io/

Up-regulated or higher (200):
BCL7C, CPNE6, ITSN2, LST1, KLHL26, CD3E, FBXL6, CACNA1D, CYP39A1, PACSIN3, ETV2, CBLL1, NRXN2, XK, LIMCH1, GTF2H3, PTPN12, ZNF91, DPM2, CCND2, ENSA, ADCYAP1, MBNL2, COCH, AP1S2,
EMG1, EDRF1, CEP68, GRK5, HOXC5, URI1, APLNR, RAB3GAP2, HOXD3, ABCD1, AOC3, FSHB, ADH5, ENDOU, ATF7IP, IPO7, RELB, P2RY2, GUCY1B2, APOE, IFT122, HOXB8, PIK3R3, ADAMTS7, BAX,
ZNF586, ACOX1, POGLUT2, AHCYL2, SDHAF3, ZNF492, DNMT3L, MXI1, CXCR6, FZR1, CDO1, ZNF83, DTX2, AP1S1, GRM1, IKBKB, CDKN2A, BABAM2, NOTCH1, TAX1BP1, KYAT3, ODR4, MLLT11, CACYBP, IDH3B,
GNAI3, FLT4, KIAA0753, PMM2, TAF5, C9ORF38, HADHA, MAP3K4, COPS8, SMG7-AS1, CASQ2, GUCY1B1, APLP1, DMTN, DHRS12, CRISP1, CCKBR, ELK1, ALDH7A1, FBXL14, ZNF451, DECR2, ABR, ARHGDIA, CS,
COL18A1, AOX1, CFH, TRIM2, HAB1, NRSN2, CRH, GDF10, AKR1C2, COPZ1, ANK2, ARHGAP11A, GP6, CCNA1, HLA-F-AS1, CDKL3, DST, ARHGAP12, ATP6V0A1, DKK3, JAG2, EI24, FBXO24, FZD9, TMEM230,
TAF9B, CHRNA2, ASCC3, KATNA1, CXCL5, DDX52, ANXA2P1, CSAD, P4HA2, PPIG, DCAF11, TJP1, BIRC2, PPBP, AIRIM, ETV5, HEG1, SYTL2, ANXA2P2, ADAM17, STK10, RIPOR1, ANGPT2, CTNNA1, CCDC144A,
HSPH1, ALAS1, GADD45A, PLS1, NRTN, ATXN2L, HSPA4, FAM168B, ARHGAP28, ZNF821, MIA2, DPT, BBX, HK2, ATP6V0A2, COPS7B, SLCO5A1, ATP13A1, PLPBP, AKAP8L, PTPRC, CA12, FAM182B, EPHA3, COL1A1,
CLU, EDEM3, GHR, CCNA2, MARS1, VCAM1, ABAT, KDM6A, ANKRA2, DDX31, RETREG2, HLA-DRA, BCL6, CAPN9, DKFZP434A062, CHRD, APBB2, ANGPTL2, CAPG, CTAGE11P, SLC17A7, CLEC16A, SPP1, ACAA2, CDS2

Down-regulated or lower (208):
CD247, AKTIP, NUDT21, GFPT1, CD47, PCM1, METTL4, HAVCR1, NCK2, MYBL2, MSH6, EXOSC2, DTNA, BCR, CALY, TCERG1, CBS, CHRNA4, ALMS1, DPF2, CUL9, HR44, SOX11, PRDX6, HSD17B11,
FBXO42, TMEM50A, GABRA4, FTSJ1, TSPAN3, ARHGAP25, DAXX, HSPB1, ARL6IP4, ZNF589, DSP, NOC2L, EPRS1, CAP2, FOXD2, DGKA, NOS3, ADAM11, CABIN1, ZNF148, CD6, RPAP1, GOLPH3, RAC2, CSPG5,
CTRL, ZNF783, SH3BP5, ACTN4, TUBB6, ADGRE3, ACTR5, GUF1, EXOSC4, NIPSNAP1, FDFT1, AMD1, HMG20B, HFE, CTSE, DPP6, FKBP1A, HS6ST1, CALML4, FZD1, FBLN2, WNT6, DPYSL4, EXTL3, ASIC2,
GAL, URI1, AIF1, ACVR1B, BCL2L10, ASMT, TXNL4B, GATA1, COA1, SPTAN1, NPRL2, FN1, HEATR1, EPHA3, RECK, CDKN1A, VPS72, DDX3X, KHDC4, HILPDA, GTF2H5, ASGR1, TMEM242, DNAH17, EDA,
MNAT1, ANKRD55, CEP43, SHB, AGER, SMAD3, ENAH, STAT5B, UBE2L6, CACNG2, ADGRB1, FXYD7, CCL18, SLC25A46, COX5B, DIPK2B, GPATCH1, CNN3, CDX1, BLK, GLRX3, AMACR, CAD, CDKN1C, ARID4A,
RFX5, AVPI1, ABHD17A, EHMT1, ADAM28, RAI14, GAS2, JMJD6, FEV, CMKLR1, CDC42EP2, CALM1, NUP133, ELAC1, KDELR2, EPO, GART, EIF4A1, GM2A, ALX3, BUB1B, IFNA2, MRPL19, CLCNKB, CAMK2G,
BBIP1, GAP43, DUSP4, GDF5, DSCC1, USP14, AKR7A3, FGFR2, LPGAT1, AXIN1, C1orf159, EFCAB14, CLCA1, H3C8, EED, AAK1, CRYZ, HES1, CA1, ARID5B, CLIC3, NOSIP, CLEC4M, TMCO1, CBX3,
AMH, CRIM1, BRD3, AKR1C1, ADH1A, DCLK2, CDV3, INTS15, PRR15L, KAZN, EBP, BRF2, SMNDC1, RBM48, PLEKHH3, DCAF8, DPYSL3, ACTR2, ELK4, DDIT4, FAM32A, CYP4A11, CROCC, ATRX, CEP57,
JPT2, HEMK1, CDHR1, FAM13A, UBE3C, CCL5, FERMT2, MYO1F

Gene list: CPC005 HT29 24H-vorinostat-10.0
